Organism: Homo sapiens
Source: DSigDB
Evidence: expression signature from Connectivity Map microarrays

Down in HL60 cells (161):
AARS1 ADM ADNP ANAPC5 ATF5 ATP6V1G2-DDX39B BCL11A C6orf62 CCDC85B CCL2 CCL3 CCL3L1 CCL3L3 CD14 CD300A CDCA4 CEBPA CHTOP CLEC7A COG2 COG8 CREB1 CTH CXCL8 CYBC1
CYP1B1 CYREN DDIT3 DDIT4 DDX39B DHCR7 DIMT1 DPY19L4 DUS4L EAF2 EIF4A1 EIF4A2 EMC2 F8A1 F8A2 F8A3 FCGR1A FCGR1BP FCGR1CP FUT4 GATD3 GIT2 H1-10 H2AX HEATR3
HERPUD1 HILPDA HK2 HMGCR HSPA5 IFI16 IMP4 JUND KBTBD11 KCNN4 KIF11 LAT2 LOC100506403 LPAR6 LRRC8D LYL1 LYSET MAD1L1 MAT2A MBD4 MBP MIR1248 MKRN1 MPPE1 MRPL12
MSL1 MSMO1 MT1E MTHFD2 MTMR4 MYB MYC N4BP2L2 NAT10 NBN NEIL3 NETO2 NIT1 NOL8 NRN1 NSMCE4A NUP98 OLIG2 PCK2 PDF PEX2 PIK3CB PLAUR PLIN2 PNN
PTGS1 PTPN6 PTPRO PUS1 PYROXD1 RABGGTB RALGDS RAN RGS1 RIOX2 RNF41 RRM2 RUNX1 SACS SCAF8 SCAND1 SFXN3 SLC16A3 SLC19A1 SLC1A4 SLC20A1 SLC30A1 SLC38A2 SLC39A14 SLC7A1
SLC7A11 SLC7A5 SNORA4 SNORA48 SNORA63 SNORA67 SNORA81 SNORD10 SNORD2 SNORD45A SNORD45B SNORD45C SNORD84 SRSF6 SYNCRIP TBL2 TIPIN TMCO6 TNF TNFRSF1B TNS3 TRAF3IP3 TRIB3 TRIM13 TRIM14
U2SURP UBE2S UCP2 UTP25 UTP6 VRK2 WSB1 WTAP XPOT ZFP36L2 ZNF587B

Up in HL60 cells (87):
ADAMTS1 ALDH8A1 AP4S1 APPBP2 ATG5 ATP1B1 BAMBI BMI1 C21orf91 CDK2AP1 CGRRF1 CHCHD7 CHIC2 CHMP2B CLP1 COMMD3-BMI1 DCAF6 DCPH1 DDX52 DIS3 DNAJB4 DNAJB6 DUSP4 EGR2 EMC8
EOGT FAM53C FAM8A1 FBXO3 FZD7 GCH1 GLS H3-3A H3-3B HBS1L HEXIM1 HSPA14 HSPA4 IFIH1 ING2 KBTBD4 KCTD7 KLHDC10 KLHL24 LAMTOR3 MIR4738 MSANTD2 N4BP2L2 NAT1 NR4A2
NXF1 OAT OSTM1 PHLDA2 PIK3R4 POLR2K PPP6C PRP4K PTPMT1 PTX3 RABGEF1 RBBP6 ROCK2 RSRP1 SCG5 SEC24A SGK1 SMG8 SNAPC1 ST20 SUPT4H1 SYNJ1 TAF5 TFAM TNFRSF10D
TOB1 TOGARAM1 TOX4 TRIM52 UBL5 YPEL5 ZBTB11 ZC3HAV1 ZDHHC11 ZDHHC11B ZNF432 ZNF451

Down in MCF7 cells (515):
CANT1, TUFT1, OGT, C6orf62, MIEF1, PNRC2, GABPB1, ZBTB1, HAUS6, FEM1B, CEP350, TRIM27, TSC22D2, SLC20A1, SNX11, NFKBIA, TBK1, OXSM, CCNL1, ZGPAT, SPIN2B, PUM1, C3orf52, UMPS, DBF4,
FAM30A, PRR5-ARHGAP8, NCK1, PANK2, PDCD11, NRIP1, ZNF764, ID3, ZNF410, FBXO34, RIOX1, BCL3, PRR3, LDLR, DNAJC24, NAXD, JMJD6, C1orf174, BAG1, OVOL2, CENPA, BAMBI, NACA, FBXO9, FNBP4,
SPIN2A, PRPF3, PCBP2, DNAJA1, OSER1, ZNF45, AKAP10, OFD1, MED7, MLYCD, PHF3, HNRNPL, ID1, KANSL2, TRIM32, BLM, RABIF, ELF3, SLC35F6, PEX2, ZNF292, LIPT1, CSTF1, SCAF8, FBXL5,
RRS1, HAUS3, ELF1, GTF2H2B, SLC5A3, ANKHD1, VPS33B, PEX11A, MBD4, EXOSC4, LCMT2, ZNF107, SLC7A1, PHLPP2, TBC1D30, ZNF184, ZNF839, CREBZF, ZIC1, ZFP36L2, LRIG2, IFRD1, NOP53, VAV3, ZBTB5,
SPATA2, MGA, NRF1, UGCG, ZBED8, TPTE, ETAA1, CROCCP2, SNORD58A, RPP14, SGSH, ZCCHC8, FANCF, NET1, SNORA21, NAA40, SLC35E2A, MTF2, CCNA2, GCC1, CDKN1B, AMIGO2, MPHOSPH10, RPL17, B3GNT2,
CASP8AP2, SLC38A2, TMEM186, PARP2, ANKRD12, COIL, ARF6, CENPF, PPAN-P2RY11, SCYL3, MOB4, IER3, ZNF271P, NUFIP1, ZNHIT6, PATZ1, DNAJB1, GNL2, E2F6, SLC25A32, RGS16, PLK2, AUNIP, RPP38, ANKHD1-EIF4EBP3,
TSEN2, GGA3, TAF7, ZSCAN9, TLK2, RSBN1, REV1, SLC35E2B, SNORA63, MRM3, CTDSP1, MED13L, SNORD2, ZNF302, EFNA4, ENTPD1-AS1, SETX, PLAGL2, ARMCX5, TLK1, KNOP1, MROH7-TTC4, CHAF1A, GNL3, CHD9,
BORA, SMAD3, BANP, ZNF202, SPTAN1, PRDM4, FASTKD3, PPP1R10, KIF2A, TSKU, ZSCAN32, ZNF14, ZFAND5, HSPA1B, LOC100272216, ATF4, MIR1248, RPL23, MED17, MCL1, ANKRD11, FANCL, PPP1R8, TRIB3, TM2D3,
CHST15, MAVS, SNORA4, THEM6, FADD, HDHD3, ZNF586, LIN37, CDC25A, GATA3, ARL4A, ZNF266, CDCA4, ZMYM1, IMP3, HMGXB4, ARHGEF7, ZCCHC2, ASTE1, TRAF3IP2, HOXC6, CYBC1, RBM7, ZC3H4, RPL17-C18orf32,
ARID5B, RESF1, HSPA8, BTN2A1, TNFRSF12A, PDS5B, SON, PCGF1, MROH7, NR2F2, ARHGAP8, NFYA, N4BP2L2, TFAP2A, ABCF1, HNRNPA1, MSL2, FAM86B2, CBFA2T3, MISP, MAT2A, UBC, IER2, BRF2, GPBP1L1,
KRIT1, KIN, ZNF273, MEPCE, ZNF267, SPATA2L, SLC25A12, POLQ, RIOK2, EIF4A2, SNORD10, FAM86DP, MED23, RHOB, ZNF587, TFIP11, CEP63, EIF5, DTWD1, LOC100630923, ZNF85, ASB13, SLF2, TTK, MED4,
ADNP, WDR5B, EPM2AIP1, SEMA4C, RBM5, ZNF239, RNFT1, ZNF146, PPRC1, SNORD19B, DIDO1, RBM4B, TRIM13, WIPF2, MARCHF7, MED18, RIF1, FAM86C1P, CCNF, AMD1, ZNF23, SPECC1L, BRIP1, NAP1L2, PIK3R1,
KDM2A, ZNF195, ZNF26, PHLDA1, MYC, AP5S1, ZBED5, MRFAP1L1, SEC22A, CNOT2, RBM4, ZNF692, HERC2P9, BRWD1, COA7, GTF2H2, NGDN, POLD3, HILPDA, SIAH1, SRRD, DDX28, TMEM185B, PAXBP1, AGGF1,
STARD7, CENPC, TGS1, AMOTL2, GEMIN4, EIF4A1, PTRH2, BMPR1A, TAF1D, E2F8, RASGRP1, GIGYF2, FNDC3A, SNORD23, NDC80, NEDD9, TMEM39A, FAM86FP, WDR74, C2orf42, PPAN, ZNF84, ARMCX1, MEAK7, CRKL,
MRM2, PGS1, ZSCAN16, NPAT, ZNF142, P2RY2, TOB1, ACKR3, SETD5, DDIT4, SNORD14C, TYW2, CSNK1D, DKK1, DYRK2, KIAA0232, CFDP1, HSPBAP1, ZNF248, WEE1, RAPGEF6, SNORD58C, USP21, TBC1D3P1-DHX40P1, RBM12B,
LPAR2, ATP6V0A2, ZNF232, CELF1, MAU2, CDK8, CUL5, FNIP1, TRA2A, METTL18, TMEM11, LARP4B, EEIG1, ZNF22, FASTKD5, KLHL9, SEC24B, RARA, GIN1, CHD1, HNRNPD, ZNF587B, CENPE, MLH3, MAPK6,
ANKRD49, RNF41, CES2, PRKRIP1, SNORA67, NAA16, ISG20L2, ZNF274, ZNF557, SNORD14D, SLC11A2, CYREN, PWP2, RPL37A, AZI2, ZNF473, VANGL1, TNFRSF1A, PRDM2, NUP153, TMEM243, ZBTB24, MAGI1, STC2, DNAJC16,
UCP2, TTC4, CLDN4, KIF15, PELO, ING3, ERCC6L, N4BP1, PUM2, LOC100505991, PRR15L, DICER1, ORC5, ELF2, ZNF322, ZZZ3, TRIM33, MKKS, SLC61A1, BAG5, SNORA70, MED22, ZNF443, PLAA, XBP1,
RLF, FBXO28, SNORA48, SUOX, GPRC5A, CALHM2, HERC2P2, CENPN, TBCCD1, BYSL, RPL10, ZFP64, TEFM, SCO2, KLHL20, GABPB1-IT1, CCNT2, SAXO6, HSPE1-MOB4, POLR3B, UBL4A, IRX5, HJURP, SNRNP35, ZMYND8,
FOXA1, TRMO, NOL3, ATXN7L3B, UTP25, MACIR, CREB1, PPP1R3D, IST1, SNORD58B, HSPA1A, PIGC, MIOS, SRSF7, FAM86B1, CLN8, DYRK1A, BRINP3, SPATA7, MOAP1, RANBP6, C1orf216, NOL8, PRUNE1, NOC3L,
EXOG, TIMM9, PHTF1, RBM39, INTS5, TRMT2B, COX20, FJX1, DET1, URB2, PEX11B, SNORA81, ACVR1B, MAPKAPK5-AS1, EGR3

Up in MCF7 cells (53):
- CXCR4 (C-X-C motif chemokine receptor 4)
- SLC16A6 (solute carrier family 16 member 6)
- DUSP4 (dual specificity phosphatase 4)
- ADM (adrenomedullin)
- MAFB (MAF bZIP transcription factor B)
- SAT1 (spermidine/spermine N1-acetyltransferase 1)
- CCN2 (cellular communication network factor 2)
- HBEGF (heparin binding EGF like growth factor)
- HIVEP2 (HIVEP zinc finger 2)
- YPEL5 (yippee like 5)
- CYP1A1 (cytochrome P450 family 1 subfamily A member 1)
- NUP88 (nucleoporin 88)
- MIR4738 (microRNA 4738)
- IRS2 (insulin receptor substrate 2)
- MAFF (MAF bZIP transcription factor F)
- TNKS (tankyrase)
- SOX9 (SRY-box transcription factor 9)
- CSRP2 (cysteine and glycine rich protein 2)
- FAM117A (family with sequence similarity 117 member A)
- TAP1 (transporter 1, ATP binding cassette subfamily B member)
- MSX1 (msh homeobox 1)
- MLLT11 (MLLT11 transcription factor 7 cofactor)
- S100A8 (S100 calcium binding protein A8)
- SERPINB9 (serpin family B member 9)
- HECA (HECA ribonucleoprotein granule regulator)
- FGF18 (fibroblast growth factor 18)
- DUSP5 (dual specificity phosphatase 5)
- TENT5A (terminal nucleotidyltransferase 5A)
- RPL37A (ribosomal protein L37a)
- KLF9 (KLF transcription factor 9)
- GLS (glutaminase)
- DLX2 (distal-less homeobox 2)
- TOX4 (TOX high mobility group box family member 4)
- GADD45B (growth arrest and DNA damage inducible beta)
- NR4A2 (nuclear receptor subfamily 4 group A member 2)
- FAM53C (family with sequence similarity 53 member C)
- PMAIP1 (phorbol-12-myristate-13-acetate-induced protein 1)
- RSRP1 (arginine and serine rich protein 1)
- TNFAIP3 (TNF alpha induced protein 3)
- EGR1 (early growth response 1)
- ID2 (inhibitor of DNA binding 2)
- NHLH2 (nescient helix-loop-helix 2)
- H3-3A (H3.3 histone A)
- ATF3 (activating transcription factor 3)
- H3-3B (H3.3 histone B)
- ARC (activity regulated cytoskeleton associated protein)
- ACTA2 (actin alpha 2, smooth muscle)
- HEXIM1 (HEXIM P-TEFb complex subunit 1)
- MIR22 (microRNA 22)
- GTF2B (general transcription factor IIB)
- THBD (thrombomodulin)
- MIR22HG (MIR22 host gene)
- RGCC (regulator of cell cycle)

Down in PC3 cells (399):
OXSM, TYW2, PLAGL2, SLC5A3, CDC25A, ZNF410, SNAI2, PALB2, RNF113A, TRIM68, SCAF8, BAG5, PLPP3, ASTE1, LIPT1, FNIP1, IFRD1, PHLPP2, RIOX1, BAG3, SLC20A1, EPS15, COIL, CYP1B1, MYOF,
AAR2, ANKRD49, PPP1R8, DYRK1A, MIEF1, RIPK4, ZNF85, TRA2A, PNRC2, FBXO28, PHLDA1, ANKRD46, NSUN3, ZMYM1, RBM4B, PEX11B, PPFIBP1, ZNF200, KIAA0232, STARD13, ATP6V0A2, COA7, BIN3, KLHL9, GPR87,
SNORD84, BRF2, MGA, TTLL4, SPRY4, RPUSD2, PUM2, TLK2, HMGA2, CCNA2, KDM6A, NT5C1B-RDH14, TRIM13, KANSL2, FKBPL, SQLE, CREBZF, BCAR3, ZNF562, ZNF329, URB2, RANBP6, HSPE1-MOB4, LOC100630923, CELF1,
RBM7, SNORD10, SNORD14C, TRAPPC10, PIP5K1A, ETS2, EIF4A1, AUNIP, ZBTB1, ZNF587, DBF4, RSBN1, RAD54B, SOCS6, TGS1, ARFGAP2, SGSH, YTHDF2, MAP4K3, TMEM177, NUP153, HERC2P2, MRFAP1L1, USP12, HJURP,
CASP3, ZNF136, ZNF184, TXLNA, NOP53, PPP1R3D, ID1, NET1, MED17, SPATA2L, MOAP1, NACA, LRRC8E, MAPK6, ZNF273, TAF5, HMGCR, BORA, MTF2, MORC3, C3orf52, NPAT, EXOSC4, ZNF696, KIF23,
ZNF7, TRIM27, F2RL1, TRIM2, TMEM39A, FZD8, LMNB1, SMAD4, SIRT1, SETD5, SON, MEAK7, GPATCH8, HAUS3, BCL2L1, TRAF3IP2, RAPGEF6, GIGYF2, TEFM, ZNF35, IMP3, TNFAIP8, MED4, BCL7A, POLQ,
RNF8, LDLR, FJX1, PURA, STX12, RGPD6, ADRB2, RPL10, SUOX, CLDN4, POLD3, WDR5B, LGR4, TSEN2, DUSP4, ZNF148, E2F8, TMEM11, SNORD23, CDK12, ZNF430, PRKRIP1, GPRC5A, TRIM38, VCPKMT,
SUSD6, PCBP2, AMD1, HSPA8, HERC2P9, EIF5, FEM1B, SNORA70, FBXL5, DLG5, RDH14, ZNF45, PLEKHF2, GGA3, PANK3, ATP6V1G2-DDX39B, WIPF2, HSPA1B, ARHGEF7, KLHL20, RIOK2, KIFC1, RBM12B, NAT1, DIDO1,
TAF7, ALKBH1, GNE, PRUNE1, NKRF, JRK, DNAJB1, NDC80, RCHY1, GEMIN4, ADNP, BAG2, CROCCP2, SNORD14D, MRM3, TSPYL1, SAXO6, ARID4B, CASP8AP2, CNOT2, SUV39H1, SERTAD2, MYC, FOXA2, TTC4,
LOC100272216, TRIB1, CSTF2T, CYREN, ZNF248, EPHA2, ASAP1-IT1, RGS2, ZBTB24, MPHOSPH10, NR2F2, REV1, GTF2E1, KIF18B, DDX39B, ERCC6L, IER2, ZCCHC8, ZNF195, E2F6, RGPD8, BCL10, VANGL1, COX20, MSL2,
MAD2L1BP, ZC3H4, ZFYVE26, ZNF12, ZNF322, TBK1, TRIB3, DCUN1D4, SIAH1, ZSCAN9, IFIT5, FOXA1, SLC38A2, CDCA8, ASXL1, SRSF5, ZBTB5, PELO, CCNT2, SNX11, URGCP, AMOTL2, ZBED8, ZFAND5, GSPT2,
ZNF587B, KIF15, PUS3, KAT7, MARCHF7, ZBED5, BHLHE41, SNORA67, NAXD, KLF6, RBM5, ZNF3, FOSL1, RPL37A, DKK1, EPM2AIP1, LCMT2, PUM1, ZFP64, ZNF443, NKAPD1, ZNF468, NOL8, N4BP2L2, SPRY1,
FBXO9, ZNF26, MROH7-TTC4, CPT2, PNN, PCTP, HMGXB4, CUL5, MFAP1, CDCA4, TACO1, RIF1, INTS5, CSTF1, ZNF202, SNRK, TOB1, NOTCH2NLA, ZNF16, ATG101, CD44, FBXO34, MBD4, CDC42EP2, SNORA48,
ZNF107, KDM2A, CCNL1, FBXO42, NFYA, RAB20, ZNF473, TRAPPC2, FASTKD5, THUMPD1, FADD, PPRC1, ZNF281, KIAA0485, CCNF, LARP4B, DUSP6, MACIR, SNRNP35, TMEM186, MED7, IP6K2, PHF3, NCK1, MAT2A,
CEP76, RLF, GRAMD1B, ISG20L2, UMPS, BHLHE40, BANP, CCN1, ZNF292, DNA2, ARMCX5, HAS2, UBE2O, ATF7IP, ATXN7L3B, MBP, RBM15, SRSF7, HSPA1A, GOLPH3L, RPP38, PRPF39, RGPD4, KIF2A, ZNF274,
TRIM32, ZNF217, NAP1L2, ZNF134, CENPC, DUSP11, ZNF14, MROH7, USPL1, NGDN, SLC61A1, MTERF1, MOB4, RGPD3, MCL1, BYSL, ASF1A, ZNF586, ARMC7, RGPD5, IST1, KRT18, ZNF239, HILPDA

Up in PC3 cells (81):
ADAMTS1, AQP3, ARC, ATF3, BAMBI, BCL6, BMP2, BMP4, CCL20, CDKN1C, CEBPD, CITED2, CLU, CRABP2, CSRP2, CXCL2, CXCL3, CXCL6, CXCL8, CXCR4, CYLD, CYP1A1, DDIT4, DEPP1, DIO3,
DLX2, DUSP1, EDN1, EGR1, EGR2, EPHA4, ERVK3-2, FABP4, FAM117A, FGF18, FOS, FOSB, GADD45B, GEM, GFPT2, H2AC17, H2AC25, H3C10, HEXIM1, HMGCS1, HSPA6, ICAM1, ID2, IL33R, IL6,
KCNJ2, KLF7, LOC730101, MMP1, MSX1, MYCL, NEFH, NEFM, NR4A2, NXF1, OR2B6, OR7E14P, PCDH9, PPM1B, PPP1R15A, PTHLH, RGCC, RGS16, RGS4, RND1, SAT1, SCG5, SGK1, SLC16A6, SLC30A1,
SNAI1, STC1, TENT5A, TNFAIP3, TNFSF9, ZFP36

Compound: ellipticine
